Gene set: GENES_CORRELATED_WITH_CDK8_DEPENDENCY
Species: Homo sapiens
Database: MSigDB 2026.2.Hs, computational perturbation signatures
Description: Genes correlated with the sensitivity to CRISPR knockdown of gene CDK8. The procedure to generate this gene set is as follows: we began by generating a CRISPR sensitivity vector using the negative relative cell viability readouts from the DepMap CRISPR screen (release 25Q3, Broad Institute) for gene CDK8. We aligned this dependency data with DepMap global mRNA expression data (CCLE mRNA, release 25Q3), retaining only the 1,106 cell lines present in both datasets. The overlapping samples were randomly partitioned into a Training Set (66%) and a Test Set (34%). Using an information-theoretic association metric, we quantified the association between the CRISPR dependency target and the mRNA expression of every gene in the training set. This process ranked genes based on how closely their expression aligned with the specific gene CDK8 CRISPR dependency. Subsequently, we performed a gene set optimization procedure. Using varying numbers of the top-ranked genes we constructed candidate gene signatures. We then computed the association of their ssGSEA-derived enrichment scores against the CRISPR target, and identified the gene set size that maximized the association score in the training data. This procedure defined the final genetic perturbation-based gene set for gene CDK8. Finally, we validated the gene set against the target in the test set to ensure it exceeded a minimum association threshold (0.20).

Members (60):
FUT1, MARVELD3, KLC3, CDH1, GPR87, HEPHL1, SACK1B, CYP2S1, INAVA, CCR3, CTSV, PCSK9, CRYBG2, ALPP, PTPRU, ALPG, ANO9, USH1G, GRHL3, ALOXE3, FOXQ1, CLDN7, DSC2, IL20RB, ARHGAP8,
PKP2, MUC4, NTF4, ANXA3, ANXA8, DMKN, EXPH5, C6orf132, FUT3, OLR1, RHOD, CLMB, FGFR2, KLK8, F11R, CDH3, OVOL1, CNKSR1, NRARP, SH2D3A, KRT83, JAG2, ZNF488, CXCL16, FAM151A,
HES2, FOXB1, CBLC, TFCP2L1, GRTP1, DSC3, SFN, TMEM41A, SP6, MISP
